Organism: Homo sapiens
Source: Harmonizome dataset NIBR DRUG-seq U2OS MoA Box Gene Expression Profiles
Set type: drug perturbation
Association: gene-drug perturbation associations by differential expression of gene following drug perturbation
Measurement: gene expression by RNA-seq

Increased expression (2):
- RHOG (ras homolog family member G)
- RPS5 (ribosomal protein S5)

Set: AC-40-PV46_10uM
Dose=10uM, 3-Dimethylcarbamoylmethyl-5-fluoro-1-naphthalen-1-ylmethyl-1H-indole-2-carboxylic acid, Known Chymase inhibitor targeting CMA1 (Novartis, 23582811)
Link: https://pubchem.ncbi.nlm.nih.gov/compound/23582811
